Set: CRCGN015_MCF10A.WT.HP_24H:I21
Species: Homo sapiens
Database: Harmonizome dataset Carcinogenome Chemical Perturbation Carcinogenicity Signatures
Description: thiotepa 10.99 um perturbation at 24 h in MCF10A.WT.HP (Carcinogenome)
Set type: small molecule perturbation
Association: gene-small molecule perturbation associations by differential expression of gene following small molecule perturbation
Measurement: gene expression by L1000 assay

Increased expression (10):
- CCP110 (centriolar coiled-coil protein 110)
- MAMLD1 (mastermind like domain containing 1)
- USP7 (ubiquitin specific peptidase 7)
- ZW10 (zw10 kinetochore protein)
- TBX2 (T-box transcription factor 2)
- COMP (cartilage oligomeric matrix protein)
- PACSIN3 (protein kinase C and casein kinase substrate in neurons 3)
- TGFBR2 (transforming growth factor beta receptor 2)
- METTL22 (methyltransferase 22, Kin17 lysine)
- TMEM186 (transmembrane protein 186)

Decreased expression (4):
- VDAC1 (voltage dependent anion channel 1)
- KIF14 (kinesin family member 14)
- SCYL3 (SCY1 like pseudokinase 3)
- TOMM70 (translocase of outer mitochondrial membrane 70)
